# LJP007 HA1E 24H-cabozantinib-0.37

Organism: Homo sapiens
Source: Enrichr library LINCS L1000 Chem Pert
Set type: genes differentially expressed after treatment with a drug or compound
Resource: https://clue.io/

Up-regulated or higher (40):
ANK3, BANK1, BBIP1, CD24, CDH19, CEACAM1, CLCA4, CLGN, CLU, COBL, COL9A3, CXCL13, DDX17, DSC2, DUSP1, GPRC5A, GREM1, H3-3B, MATN2, MEGF9, MTSS1, NDFIP1, NEBL, PDZD8, PEG10,
PITX1, PLCB4, PSPH, PTEN, PTHLH, SCEL, SLC26A2, SLC2A10, SOX11, STAMBP, TMSB15A, TRIM2, TSPAN13, USP6NL, ZNF185

Down-regulated or lower (34):
- TNFRSF1B (TNF receptor superfamily member 1B)
- TFF1 (trefoil factor 1)
- XCL1 (X-C motif chemokine ligand 1)
- CD8A (CD8 subunit alpha)
- LAPTM5 (lysosomal protein transmembrane 5)
- CD53 (CD53 molecule)
- AOC1 (amine oxidase copper containing 1)
- RASGRP1 (RAS guanyl releasing protein 1)
- PRSS2 (serine protease 2)
- G0S2 (G0/G1 switch 2)
- DES (desmin)
- IGFBP2 (insulin like growth factor binding protein 2)
- SLC27A3 (solute carrier family 27 member 3)
- RAMP1 (receptor activity modifying protein 1)
- VDAC1 (voltage dependent anion channel 1)
- IDH2 (isocitrate dehydrogenase (NADP(+)) 2)
- MYBPC1 (myosin binding protein C1)
- ME1 (malic enzyme 1)
- ADA (adenosine deaminase)
- KCNJ8 (potassium inwardly rectifying channel subfamily J member 8)
- GYG1 (glycogenin 1)
- PTGIS (prostaglandin I2 synthase)
- CD163 (CD163 molecule)
- ALDH1A2 (aldehyde dehydrogenase 1 family member A2)
- FPGS (folylpolyglutamate synthase)
- C7 (complement C7)
- IFI30 (IFI30 lysosomal thiol reductase)
- CCL4 (C-C motif chemokine ligand 4)
- TRAC (T cell receptor alpha constant)
- STC1 (stanniocalcin 1)
- N4BP2L2 (NEDD4 binding protein 2 like 2)
- PUDP (pseudouridine 5'-phosphatase)
- LTF (lactotransferrin)
- RPIA (ribose 5-phosphate isomerase A)
